Organism: Homo sapiens
Source: Harmonizome dataset CMAP Signatures of Differentially Expressed Genes for Small Molecules
Set type: small molecule perturbation
Association: gene-small molecule associations by differential expression of gene following small molecule perturbation
Measurement: gene expression by microarray

Increased expression (100):
ACKR5, ADAMTSL3, ADIPOQ, AIF1, AP3B2, APAF1, APOL6, ATG10, ATP6V0A2, BAZ2A, BCL2L10, BEX1, CDC14B, CDKN1C, CEL, CHM, CLCA2, CNOT9, COL6A1, CPA2, CTNNA1, CTNS, CYP1A1, CYP3A5, DEFA4,
DNASE1, DYM, DYNC1LI2, DYRK1A, E2F5, EGF, EIF4EBP2, FEZ1, FOSL2, GGT1, GLIPR1, GM2A, GPSM3, GRPR, HAS1, HCRTR2, HHLA2, ITGA2B, ITGB1, KANSL3, KCNA5, KCNA6, LAIR2, LIMK1, LRRC61,
LSP1, MAGEA5P, MC2R, MCAM, MDM2, MTOR, MYL4, NDUFA2, NEU3, NFATC1, NPR1, PARVB, PCDHB6, PGK1, PLCB1, POU3F1, PPP2R5B, PRB3, PRDX2, PRM1, PTAFR, RERE, RGS10, RPAIN, SKP2,
SLC19A1, SLC35E2A, SLC5A3, SLCO2A1, SPTB, SPTBN2, ST3GAL6, ST6GAL1, STAB2, STK24, SYT5, TCF12, TECPR2, TIAM2, TNFRSF25, TSC22D2, TWF1, TYRP1, UGT2B28, UTP18, VDAC3, VN1R1, WAPL, WSB1, ZFP64

Decreased expression (97):
- APLP1 (amyloid beta precursor like protein 1)
- TNKS2 (tankyrase 2)
- ADM (adrenomedullin)
- VIM (vimentin)
- RNF122 (ring finger protein 122)
- GPR3 (G protein-coupled receptor 3)
- TNFSF13 (TNF superfamily member 13)
- KRT24 (keratin 24)
- GRTP1 (growth hormone regulated TBC protein 1)
- BAX (BCL2 associated X, apoptosis regulator)
- PAIP2B (poly(A) binding protein interacting protein 2B)
- TEP1 (telomerase associated protein 1)
- ODAD2 (outer dynein arm docking complex subunit 2)
- KIAA0319L (KIAA0319 like)
- H3C6 (H3 clustered histone 6)
- AP1S1 (adaptor related protein complex 1 subunit sigma 1)
- PHOX2A (paired like homeobox 2A)
- ALPK1 (alpha kinase 1)
- PCDHGA10 (protocadherin gamma subfamily A, 10)
- ARPIN (actin related protein 2/3 complex inhibitor)
- KCNK12 (potassium two pore domain channel subfamily K member 12)
- MEGF8 (multiple EGF like domains 8)
- SPRR2B (small proline rich protein 2B)
- CBL (Cbl proto-oncogene)
- HIRA (histone cell cycle regulator)
- GNA14 (G protein subunit alpha 14)
- RNF125 (ring finger protein 125)
- TAP1 (transporter 1, ATP binding cassette subfamily B member)
- PLA2G1B (phospholipase A2 group IB)
- CDHR2 (cadherin related family member 2)
- TRIM21 (tripartite motif containing 21)
- SLC44A1 (solute carrier family 44 member 1)
- PGPEP1 (pyroglutamyl-peptidase I)
- TAS2R10 (taste 2 receptor member 10)
- RNF126P1 (ring finger protein 126 pseudogene 1)
- ZNF205 (zinc finger protein 205)
- MYO1F (myosin IF)
- GK2 (glycerol kinase 2)
- GPC3 (glypican 3)
- CXXC4 (CXXC finger protein 4)
- GLB1L (galactosidase beta 1 like)
- DEAF1 (DEAF1 transcription factor)
- RIGI (RNA sensor RIG-I)
- EPHX2 (epoxide hydrolase 2)
- SPRY1 (sprouty RTK signaling antagonist 1)
- TNFRSF8 (TNF receptor superfamily member 8)
- ABHD18 (abhydrolase domain containing 18)
- TSC22D4 (TSC22 domain family member 4)
- SPSB1 (splA/ryanodine receptor domain and SOCS box containing 1)
- NHERF2 (NHERF family PDZ scaffold protein 2)
- WDR76 (WD repeat domain 76)
- HMOX1 (heme oxygenase 1)
- ERN1 (endoplasmic reticulum to nucleus signaling 1)
- MRPL41 (mitochondrial ribosomal protein L41)
- OCLM
- FAM131A (family with sequence similarity 131 member A)
- IFIT1 (interferon induced protein with tetratricopeptide repeats 1)
- CYP26A1 (cytochrome P450 family 26 subfamily A member 1)
- SPAG4 (sperm associated antigen 4)
- MX2 (MX dynamin like GTPase 2)
- ZNF652 (zinc finger protein 652)
- OAS1 (2'-5'-oligoadenylate synthetase 1)
- GTF2A1 (general transcription factor IIA subunit 1)
- TUBA4B (tubulin alpha 4b)
- ART1 (ADP-ribosyltransferase 1)
- GINS4 (GINS complex subunit 4)
- PDZD2 (PDZ domain containing 2)
- HNRNPA3P1 (heterogeneous nuclear ribonucleoprotein A3 pseudogene 1)
- KDM7A (lysine demethylase 7A)
- EXO5 (exonuclease 5)
- CCNO (cyclin O)
- ADTRP (androgen dependent TFPI regulating protein)
- LY6G6C (lymphocyte antigen 6 family member G6C)
- BTF3P11 (basic transcription factor 3 pseudogene 11)
- VGF (VGF nerve growth factor inducible)
- DGKQ (diacylglycerol kinase theta)
- RALGPS2 (Ral GEF with PH domain and SH3 binding motif 2)
- RUSC2 (RUN and SH3 domain containing 2)
- IFI27 (interferon alpha inducible protein 27)
- PDE8B (phosphodiesterase 8B)
- IL1RAPL2 (interleukin 1 receptor accessory protein like 2)
- RND1 (Rho family GTPase 1)
- ZSWIM1 (zinc finger SWIM-type containing 1)
- HOXC8 (homeobox C8)
- OR2F1 (olfactory receptor family 2 subfamily F member 1)
- KIFC1 (kinesin family member C1)
- KCNN1 (potassium calcium-activated channel subfamily N member 1)
- EMID1 (EMI domain containing 1)
- GUSBP3 (GUSB pseudogene 3)
- RASSF2 (Ras association domain family member 2)
- PLA2G3 (phospholipase A2 group III)
- TBL1Y (transducin beta like 1 Y-linked)
- HOXA4 (homeobox A4)
- ITGA3 (integrin subunit alpha 3)
- SUZ12P1 (SUZ12 pseudogene 1)
- HHAT (hedgehog acyltransferase)
- IL12RB1 (interleukin 12 receptor subunit beta 1)

Gene list: 3-acetamidocoumarin-4426
